BRD-K89224880_-666_HA1E_6.0_h_10.0_um
Homo sapiens, Harmonizome dataset LINCS L1000 CMAP Signatures of Differentially Expressed Genes for Small Molecules

Set type: small molecule perturbation
Association: gene-small molecule associations by differential expression of gene following small molecule perturbation
Measurement: gene expression by L1000 assay

Increased expression (109):
SELENBP1, PPP1R15A, DENND1B, SERPINA1, HERPUD1, CEBPB, DNAJB1, NRIP1, HMOX1, PMP22, TPD52, JUNB, TSPAN7, BTG2, PLEKHA5, HSPH1, ME1, ZNF586, SLC3A2, SERPINH1, CXCL13, EPHX1, BAD, PTK2, ATF3,
ZNF91, RNF167, MAFB, SFTPB, H2BC8, GCLC, RPL39L, CHI3L2, AQP3, ADGRF5, PLBD1, MARCHF6, COXFA4L2, STK38L, MNDA, COL6A2, SCPEP1, HSPA6, GPM6B, KRT6A, OSBPL10, CHI3L1, HSPA1A, DNAJB9, RGCC,
SLC1A3, PPL, DUSP2, CD55, PPARD, NAMPT, IGKV4-1, EGFL6, MMP9, CHAC1, FBN2, SFTPA2, EGR1, SERPINB13, SAT1, TPD52L1, NR4A1, BAG3, SLC5A3, ATF7IP, STC2, DDIT4, SLC2A3, BCL6, VEGFA,
ATF4, BSG, STX1A, RNASE1, CHIC2, PMAIP1, IGHM, ARHGEF2, PCK2, 1060P11.3, TXNRD1, NUPR1, TRIB3, MYC, GDF15, NRCAM, S100A9, EDNRA, PSAP, CADM1, PI3, GUSBP3, DDIT3, MEF2C, ASNS,
PFKM, GSAP, BLNK, IFRD1, IFI27, C1QA, KDM7A, GALNT6, CARS1

Decreased expression (84):
BEX1 PTDSS1 CCNE2 THBS1 CXCL12 TFDP1 AREG HOXA5 PIP TSPAN8 CCNA2 SFRP1 PEBP1 SCG2 PRKCB RASSF2 DUSP3 BUB1 PRDX2 TOR1A HNRNPD OLFM1 IGFBP7 TUBB6 NFKBIA
TGFBR2 NBN FLT3 FZD7 CNN1 FNBP1 COASY SPARC RPL37A EI24 TMF1 RARRES1 UBE2E3 SOX4 LAMP5 SDC2 ANXA3 ALCAM TNS1 RDH11 INPP5A GPX7 PARP2 CBR3 TFF1
ASCL1 SORL1 MSH2 NACC2 PLK1 TYRP1 LYPLA1 MSH6 HOXA10 MGLL GTPBP8 USP22 H4C3 ACAT2 DKK1 PLAC8 MCM4 DHRS2 AKAP12 CALD1 IL27RA RGS5 DDX21 SLC35F2 CYTH1
IMPA1 SEC23A FHL1 CCND1 ADD3 PBX3 IGF2BP3 EREG SMAD3
